Organism: Homo sapiens
Source: Enrichr library LINCS L1000 Chem Pert
Set type: genes differentially expressed after treatment with a drug or compound
Resource: https://clue.io/

Up-regulated or higher (78):
ERLIN1, CRYGA, PPARG, DERA, HADHA, APC2, CASP10, CILP, MELK, ADCY2, NKAPD1, DICER1, TBXA2R, COPA, CHRNB1, ANO10, CCDC144A, EIF3M, AURKA, NPHS1, CTTN, ARHGAP22, NPHS2, SLC27A3, ABCB6,
DPYSL4, FBXL12, SOX11, ABCA4, VAV3, CRYGC, ADM, CDHR1, IGHM, ASMTL, APOC4, CRLF1, ADH5, HEBP1, REX1BD, CDH6, BIRC2, BTF3P11, APOA1, ADI1, FOXG1, ASGR2, ARHGEF15, PTK2B, GRN,
CRYGB, CPD, HSPH1, AP3D1, TLCD3A, ATP11B, NOSIP, ARHGAP19, CEP76, BRCA2, GTF2H3, COLGALT2, ASIC2, AKT1, TANK, BTD, POLD4, FLJ42627, PAX4, APOE, AMZ2, ACVR1, PLS1, DUSP26, AASS,
DCAF7, PLCE1, CD3E

Down-regulated or lower (24):
- CHIC2 (cysteine rich hydrophobic domain 2)
- AKR1A1 (aldo-keto reductase family 1 member A1)
- SEC61A2 (SEC61 translocon subunit alpha 2)
- HUS1 (HUS1 checkpoint clamp component)
- DDX3X (DEAD-box helicase 3 X-linked)
- COX7B (cytochrome c oxidase subunit 7B)
- HNRNPH3 (heterogeneous nuclear ribonucleoprotein H3)
- UCP3 (uncoupling protein 3)
- PTPRC (protein tyrosine phosphatase receptor type C)
- EGFR (epidermal growth factor receptor)
- ATP2A3 (ATPase sarcoplasmic/endoplasmic reticulum Ca2+ transporting 3)
- PTPRA (protein tyrosine phosphatase receptor type A)
- GZMK (granzyme K)
- PGRMC1 (progesterone receptor membrane component 1)
- AKIRIN2-AS1
- NRIP1 (nuclear receptor interacting protein 1)
- INF2 (inverted formin 2)
- OR2W1 (olfactory receptor family 2 subfamily W member 1)
- KRT4 (keratin 4)
- BABAM2 (BRISC and BRCA1 A complex member 2)
- SULT1E1 (sulfotransferase family 1E member 1)
- ATF1 (activating transcription factor 1)
- MAPKAPK2 (MAPK activated protein kinase 2)
- COX7A2 (cytochrome c oxidase subunit 7A2)

Gene list: CPC003 PC3 6H-hinokitiol-10.0
